# CPC019 HCC515 6H-BRD-K83509924-10.0

Organism: Homo sapiens
Source: Enrichr library LINCS L1000 Chem Pert
Set type: genes differentially expressed after treatment with a drug or compound
Resource: https://clue.io/

Up-regulated or higher (73):
- HLF (HLF transcription factor, PAR bZIP family member)
- CHL1 (cell adhesion molecule L1 like)
- SYT11 (synaptotagmin 11)
- CD44 (CD44 molecule (IN blood group))
- ARID1A (AT-rich interaction domain 1A)
- IL17RC (interleukin 17 receptor C)
- CIRBP (cold inducible RNA binding protein)
- MKNK1 (MAPK interacting serine/threonine kinase 1)
- MEIS3P1 (Meis homeobox 3 pseudogene 1)
- B3GALT4 (beta-1,3-galactosyltransferase 4)
- TALDO1 (transaldolase 1)
- WASHC3 (WASH complex subunit 3)
- CLEC4A (C-type lectin domain family 4 member A)
- NR4A3 (nuclear receptor subfamily 4 group A member 3)
- CCP110 (centriolar coiled-coil protein 110)
- COPS7B (COP9 signalosome subunit 7B)
- BBIP1 (BBSome interacting protein 1)
- ATP5F1D (ATP synthase F1 subunit delta)
- FSD1 (fibronectin type III and SPRY domain containing 1)
- PIGF (phosphatidylinositol glycan anchor biosynthesis class F)
- MAU2 (MAU2 sister chromatid cohesion factor)
- MAP2K2 (mitogen-activated protein kinase kinase 2)
- DNAI2 (dynein axonemal intermediate chain 2)
- ACAP1 (ArfGAP with coiled-coil, ankyrin repeat and PH domains 1)
- KLHL9 (kelch like family member 9)
- KCND2 (potassium voltage-gated channel subfamily D member 2)
- BNIP3 (BCL2 interacting protein 3)
- TRIB3 (tribbles pseudokinase 3)
- MICALL1 (MICAL like 1)
- NCR3 (natural cytotoxicity triggering receptor 3)
- DYNLL1 (dynein light chain LC8-type 1)
- EPS8 (EGFR pathway substrate 8, signaling adaptor)
- BRD3OS (BRD3 opposite strand)
- ARHGEF3 (Rho guanine nucleotide exchange factor 3)
- APOOL (apolipoprotein O like)
- AASS (aminoadipate-semialdehyde synthase)
- COPS8 (COP9 signalosome subunit 8)
- TANC2 (tetratricopeptide repeat, ankyrin repeat and coiled-coil containing 2)
- NBR1 (NBR1 autophagy cargo receptor)
- CTRB2 (chymotrypsinogen B2)
- NALF2 (NALCN channel auxiliary factor 2)
- DDX10 (DEAD-box helicase 10)
- LIN7A (lin-7 cell polarity scaffold A)
- NPDC1 (neural proliferation, differentiation and control 1)
- KCNMA1 (potassium calcium-activated channel subfamily M alpha 1)
- KIAA0485
- KTN1 (kinectin 1)
- TM4SF1 (transmembrane 4 L six family member 1)
- ALPK1 (alpha kinase 1)
- EGFR (epidermal growth factor receptor)
- ACBD3 (acyl-CoA binding domain containing 3)
- SGF29 (SAGA complex associated factor 29)
- FERMT2 (FERM domain containing kindlin 2)
- RAP1GAP (RAP1 GTPase activating protein)
- SOX11 (SRY-box transcription factor 11)
- RHEB (Ras homolog, mTORC1 binding)
- CCHCR1 (coiled-coil alpha-helical rod protein 1)
- ASAH1 (N-acylsphingosine amidohydrolase 1)
- SNHG20 (small nucleolar RNA host gene 20)
- LGALS8 (galectin 8)
- SLC1A4 (solute carrier family 1 member 4)
- FRZB (frizzled related protein)
- PMP22 (peripheral myelin protein 22)
- CDK7 (cyclin dependent kinase 7)
- MARS1 (methionyl-tRNA synthetase 1)
- CDH3 (cadherin 3)
- NPBWR2 (neuropeptides B and W receptor 2)
- PROM1 (prominin 1)
- GAPDH (glyceraldehyde-3-phosphate dehydrogenase)
- HNRNPH2 (heterogeneous nuclear ribonucleoprotein H2)
- CLCNKB (chloride voltage-gated channel Kb)
- TEAD3 (TEA domain transcription factor 3)
- ARHGAP28 (Rho GTPase activating protein 28)

Down-regulated or lower (64):
- ABCA6 (ATP binding cassette subfamily A member 6)
- ABCC3 (ATP binding cassette subfamily C member 3)
- AKR1C1 (aldo-keto reductase family 1 member C1)
- ANGPTL2 (angiopoietin like 2)
- AP1S1 (adaptor related protein complex 1 subunit sigma 1)
- ARHGAP35 (Rho GTPase activating protein 35)
- ARID1A (AT-rich interaction domain 1A)
- ASGR2 (asialoglycoprotein receptor 2)
- ASMT (acetylserotonin O-methyltransferase)
- ATAD2 (ATPase family AAA domain containing 2)
- ATP6V1C1 (ATPase H+ transporting V1 subunit C1)
- B9D2 (B9 domain containing 2)
- BABAM2 (BRISC and BRCA1 A complex member 2)
- BTBD7 (BTB domain containing 7)
- BTNL2 (butyrophilin like 2)
- C6orf62 (chromosome 6 open reading frame 62)
- CACNB1 (calcium voltage-gated channel auxiliary subunit beta 1)
- CACNG4 (calcium voltage-gated channel auxiliary subunit gamma 4)
- CALM1 (calmodulin 1)
- CASP10 (caspase 10)
- CCDC33 (coiled-coil domain containing 33)
- CCDC40 (coiled-coil domain 40 molecular ruler complex subunit)
- CDC5L (cell division cycle 5 like)
- CDKN1A (cyclin dependent kinase inhibitor 1A)
- CDT1 (chromatin licensing and DNA replication factor 1)
- CREB1 (cAMP responsive element binding protein 1)
- CSNK1A1 (casein kinase 1 alpha 1)
- CYP2A7 (cytochrome P450 family 2 subfamily A member 7)
- DCP1A (decapping mRNA 1A)
- DHRS12 (dehydrogenase/reductase 12)
- DHRS2 (dehydrogenase/reductase 2)
- DPF2 (double PHD fingers 2)
- EIF1AX (eukaryotic translation initiation factor 1A X-linked)
- GABRA4 (gamma-aminobutyric acid type A receptor subunit alpha4)
- GOLPH3 (golgi phosphoprotein 3)
- GRM5 (glutamate metabotropic receptor 5)
- HLA-DRA (major histocompatibility complex, class II, DR alpha)
- IL1R1 (interleukin 1 receptor type 1)
- IPO13 (importin 13)
- KCNQ1 (potassium voltage-gated channel subfamily Q member 1)
- KRT31 (keratin 31)
- LAX1 (lymphocyte transmembrane adaptor 1)
- LDB3 (LIM domain binding 3)
- LEF1 (lymphoid enhancer binding factor 1)
- MAP3K12 (mitogen-activated protein kinase kinase kinase 12)
- MOK (MOK protein kinase)
- NUSAP1 (nucleolar and spindle associated protein 1)
- PFKL (phosphofructokinase, liver type)
- PPP6R1 (protein phosphatase 6 regulatory subunit 1)
- QKI (QKI, KH domain containing RNA binding)
- RMC1 (regulator of MON1-CCZ1)
- RPL31 (ribosomal protein L31)
- RRP1B (ribosomal RNA processing 1B)
- SLC27A3 (solute carrier family 27 member 3)
- SPICE1 (spindle and centriole associated protein 1)
- TFDP1 (transcription factor Dp-1)
- ZNF783 (zinc finger protein 783)
- ZNF787 (zinc finger protein 787)
- ZNF79 (zinc finger protein 79)
- ZNHIT2 (zinc finger HIT-type containing 2)
- ZNHIT3 (zinc finger HIT-type containing 3)
- ZNHIT6 (zinc finger HIT-type containing 6)
- ZSCAN18 (zinc finger and SCAN domain containing 18)
- ZSCAN2 (zinc finger and SCAN domain containing 2)
